SIRPD
Homo sapiens, Harmonizome dataset LINCS L1000 CMAP CRISPR Knockout Consensus Signatures

signal-regulatory protein delta.  (NCBI Entrez Gene Database, 128646)

Link: https://ncbi.nlm.nih.gov/gene/128646
Set type: gene perturbation
Association: gene-gene associations by differential expression of gene A following perturbation of gene B
Measurement: gene expression by L1000 assay

Increased expression (250):
GAPDH, IFIT1, LTF, PROM1, IFI44L, NIBAN1, CRYAB, GNAS, CXCL12, FABP7, IFI44, HERC5, SERPINE2, GLOD4, FHL1, CDH2, SNCA, BAMBI, IFI6, RPL36, AMDHD2, HACD1, SRPX, LDB3, MAMLD1,
MYBPC1, BBOX1, PITX3, KCNJ16, PPBP, TIMM22, TGFBR3, DES, PCOLCE2, UGT2B28, CD69, TARP, TFPI, ABCB1, MRPS16, PLEKHB1, NPY, GYG1, AKAP7, UGT2A3, SLC4A4, IFI27, RPS26, CTSG, MGAM,
ITM2A, ATP5MC2, SELL, DEFA4, HERC6, F5, OAS2, HBD, TGFBR2, ISG15, CST7, APOM, CAPN3, CPVL, FOXG1, ACTA1, SVIL, CCNG1, CCL5, IFIT5, AGT, MS4A3, MXRA7, MYOZ2, LGALS3BP,
GABRP, FGF13, ARL6IP5, SLCO4C1, PLSCR1, MX1, RPA3, PCSK1N, GTF2H5, SYNM, APOA1, SLC2A3, MSRB2, DLK1, OAS1, IDI1, ANPEP, AZGP1, SLC27A2, SSR4, APOC3, NDUFC1, SLC16A4, TNNI1, CEACAM8,
COG7, RBKS, PHYH, MYOT, ELANE, RPS27L, ATRAID, SLC17A3, LAPTM4B, SH3BGR, KLHL41, PPP2R2B, SOX10, MYO1C, PADI2, OXTR, SLC17A1, SMARCD3, MDH1, OAT, RPL26L1, SCRG1, AFP, ATP5F1C, PDZK1,
FBXO11, CRYL1, GSTA1, SNHG32, GLUD1, DKK1, IL17RB, ACE2, RPL35A, TTN, CXCL8, TNIK, RBM34, TMEM38B, SOX11, ARHGAP15, DOK5, AK4, C7, PBLD, PFDN5, CNN1, TNC, STAT1, CHEK2,
BCL11B, BCHE, MYL11, TARBP1, ACTN2, ABAT, ITK, SPINK2, MUC5AC, FABP1, CHCHD2, CKM, MYL1, MRPL33, ALDH8A1, SMPX, PRKCQ, PAH, CTSW, MYL2, UXT, TCL1A, SLN, IL33, SFRP1,
KLRC3, MYH3, SNX11, NES, PEG3, NME4, IFIT3, IFNG, DIPK1A, APOB, RRAGD, CSRP3, CD2, PCLAF, DIO1, UCHL1, PLP1, FGG, PPP3CB, NDUFA3, KLK5, IGFBP2, ARG1, ACYP2, CRISP3,
ANK2, MAP2K5, GYPC, UQCR10, KCNE4, ATP5PD, DHTKD1, IFIT2, KLRK1, DNAJC22, ARID4A, BIN1, GREB1, IRX5, CYTL1, MYH6, RGS1, CLEC2D, PPM1H, ATP2A1, FAM30A, TSNAX, RPL26, KLF2, NKG7,
NKX2-2, MTTP, RPL14, S100B, EEF1B2, DDIT3, CCN3, RNASE3, MSMO1, ATP8B4, RPL35, SLC13A1, JMJD6, G6PC1, KRT23, FCN1, OASL, LRRN3, ACP1, DPYS, IFITM1, VCAM1, PHLDA1, PRTN3, CYP3A4

Decreased expression (249):
CTNND1, MGLL, GPRC5A, USP7, MECOM, SLC39A8, ID1, RGCC, EIF5A, S100A2, SIK1, EXPH5, RIN2, AEBP1, PTK2, GOLIM4, FBLN1, CAV1, PLXNB2, MXRA5, SCNN1A, TNS3, IL1R1, CD163, LOXL2,
FASN, INHBA, MAOA, GPNMB, SERINC5, GPX2, INHBB, KRT7, EMP1, SDC1, SEMA3C, OSBPL3, EMP2, PDZD2, TMEM176B, ISLR, AXL, FTH1, THY1, ACKR3, SFN, CILP, GAS6, COL7A1, SDC2,
BGN, TGFBI, COLEC12, COMP, SFRP4, KLF5, KIAA0930, CHST15, DOCK9, ITGA6, SLC43A3, PDGFRL, ZNF395, PLS3, CTSK, OPN3, CADM1, ANGPTL2, NNMT, XIC, FAM13A, HK2, SLC30A1, ESR1, EGLN3,
KRT17, CEACAM7, CD55, RAPSN, EZR, CEACAM5, DOCK4, SLC31A2, SEPTIN10, IRS1, TPSAB1, PLAU, HLA-DQA1, TFRC, MLPH, CASP10, OSR2, MMP11, TPD52, SLC20A1, CNTN1, MYO1B, FBLN2, PELI1, COL5A2,
MTUS1, PLXNC1, MFHAS1, PLEKHM1, TBC1D9, ITPR3, PFKFB3, AGR2, S100A8, ACTN4, NVL, CDH11, BIK, TCF4, PALLD, ABCC5, OLFML2B, CTSH, MYOF, NCOR2, NAXD, LAMB3, DDX3X, CA12, MMP12,
MMP2, PAPSS1, SERPINB5, ASPN, PRKCI, PTGES, TUFT1, LAMP5, SEMA3F, ARNT2, SIDT2, PPL, CD14, MUC4, MICAL2, NCF2, PPARG, TENT4A, RARRES2, COL10A1, TFF3, LRRC15, SELENBP1, HIC2, CST6,
FLT1, SERPINF1, HSD17B4, NBPF10, DNMT1, ABCC1, ABCG1, AOPEP, NOTCH3, MB, NID2, FXYD3, ANOS1, GLUL, H1-2, POU2AF1, ADAM9, UBE2S, PDGFRB, POLG2, CASP2, SH3BP4, GBP2, TCF3, ADGRF5,
STS, PODXL, ELN, MET, RGS5, ZNF264, SLC25A14, UCP2, SLC7A5, PI4KA, OLFML2A, LYPD3, CYP4B1, BAG1, PNPLA6, COL5A1, FCGR2A, PLA2G7, LMNA, NEDD4L, VPS37C, BLNK, CFTR, PLXNA1, LEF1,
ACADVL, ID3, CHST1, KDM7A, ZMIZ1, HERC1, MFAP2, MYO5C, GREM1, ALCAM, C1QA, TPPP3, AMH, KLF13, ACSL1, ITPK1, DACH1, PTK7, SLC16A5, HNRNPA0, PTCH1, TBC1D2, KRT18, RIPK4, TAX1BP3,
ADORA2B, MCOLN1, FADS3, TIMP3, LITAF, NLRP2, SLC15A3, LAMC2, BSG, SOCS1, CPT1A, ALDH3A2, LHFPL2, IGF2R, RPS6KA5, MPRIP, ROCK2, GPSM2, SEC14L1, CXCL9, C1QB, TACSTD2, MZB1, SYBU
